# NDUFB1

Organism: Homo sapiens
Source: Harmonizome dataset LINCS L1000 CMAP CRISPR Knockout Consensus Signatures
Set type: gene perturbation
Association: gene-gene associations by differential expression of gene A following perturbation of gene B
Measurement: gene expression by L1000 assay

NADH dehydrogenase (ubiquinone) 1 beta subcomplex, 1, 7kDa.  (NCBI Entrez Gene Database, 4707)

Increased expression (249):
CXCR4 SERPINA1 BAMBI GATA3 CXCL12 DMTF1 ATP11B CD1E AKR1C3 THBS2 ASPN G0S2 KLK6 LGALS2 FABP1 UCHL1 SLC37A4 ITM2A DIPK1A DUSP22 GLIPR1 AMIGO2 ERAP2 RAPGEF5 PROM1
SLC3A1 CXCL9 MPO PI3 CXCL10 SDC1 LEFTY1 CDC42 CHRNA3 SRC CD1B COL4A5 LUC7L3 S100A12 IKBKE FZD7 CD200 IKZF1 MTERF3 USH1C ADM CST7 UGT2B17 MAP7 SERPINB5
TOX PRKCQ AREG SLC26A3 CD8A PRSS3 COL4A6 TRH PLAT RUFY3 PTGIS NUTF2 COG2 CX3CR1 LAMB3 SULF1 PAQR6 ITGA4 CDH17 A1CF IARS2 FERMT1 CAMK2N1 PCK1 COL10A1
HEPH CD69 BHLHE41 EFHD1 ZFP36L2 SERPINA6 CALB1 HSPA8 AXL IFRD2 SCPEP1 HOXB7 GPA33 TREM1 ALDOB ABHD4 PRP4K VCAM1 ANXA2P2 ADAM28 BHMT STT3A PLN GBP2 CTSW
FGFR3 SLC38A1 ZDHHC6 COMP DSG3 UFM1 SLCO3A1 VNN1 PDZK1 ME2 MYRF ENPP2 CD96 HOXB6 PTPRK ADA P2RX5 CD3D CHGB HNRNPL KLRK1 COMMD8 PPP1R16B ASPA ADD3
ZG16 PGBD5 HLA-DOB MAL CHST2 TSPAN7 GNAO1 PRKD3 NPY1R KLK10 TLE4 KIAA0753 RCN2 HPRT1 S100A10 ARGLU1 GZMK VPS13A DNTT TNFRSF17 CYP27B1 C7 EFR3A NUAK1 FEZ1
SPOCK1 PRRG1 ATP5F1C AOC1 GRIA2 GPER1 RSRP1 SH3TC1 GGT1 ACSM3 CD2 CLCA1 SUGCT ABCB1 DKFZP586I1420 MICALL1 B4GALT6 INHBA EXT1 CEL RAP1GAP2 XIC TBL1XR1 FYB1 MMP11
CEACAM7 APOH GATA6 HTR2B GNLY ANKRD10 GFI1 CFTR CILP KRT20 CXCL5 DPEP1 ESR1 IGLL1 VCAN FUBP1 MAP3K8 TRAF5 CASP2 RAG1 ACE2 LCP1 RPA3 ITK SELENOT
CAPZA1 SH2D1A LDB3 ARID4A ZEB2 GNG4 S100A8 PTHLH RPL10 SYNJ2 SLC27A2 RIMS3 EVI2A CYB561 GOLGA8A UBA6 FLT3 RBKS HOXC6 SYNDIG1 FGL2 CAPN3 LGALS4 MOBP CCR2
IFNG SLC7A7 PSMB4 ADH1B CLK4 SHB ST18 UPP1 S100A9 SPARC CALML4 CYB5R2 CD1A CALB2 AMT BBOX1 DDC GABRP TNFSF4 MPZL2 MRPS7 SFSWAP IL15 NAT1

Decreased expression (249):
MGLL, IFI27, MT1X, RGCC, NR4A2, EGFL6, MX1, SRGN, CD55, CYP4B1, A2M, PLPP3, TMSB15A, GDF15, MX2, TIMELESS, ID1, BST2, CSRP2, NEFH, COL15A1, TACSTD2, SLC2A10, GPX1, MT1M,
PLK2, MLPH, MATN2, TFPI, MT1E, TNFRSF21, ANOS1, COL4A1, CREG1, APOLD1, TBC1D4, ISG15, PBX3, ARG2, MBL2, PRKAR2B, TGM2, SASH1, CYCS, FGG, IFITM3, KRT18, WFDC2, SRD5A1, MT1G,
LAMP3, SIX1, ADGRG2, VWF, SPARCL1, CEACAM6, CFD, LAMA4, MSMB, COBL, SLC43A3, IGFBP4, INHBB, IGFBP5, EIF5, CXCL8, BIRC2, TACC2, FSTL1, BEX3, IL1R1, HSD17B4, STK10, PLIN2, FKBP1B,
KANK2, MT1H, STOM, MT1F, EPHA2, MAOA, BCL2L1, NKX3-1, SLPI, MUC5AC, PHLDA1, FCGRT, ZIC1, IFIT1, FUCA1, IFITM2, NADK, ZNF91, CPE, LPCAT1, FMOD, KLF10, IRS2, KIF5C, USP18,
RPS4Y1, IRF9, IFI44L, CRISP3, TGFBI, RBM47, TNFRSF10B, POLE2, NR4A1, CDKN1A, ZFP36L1, SYBU, COG7, ADGRL2, IFI6, CANT1, OAS1, CDH1, RTN2, GANAB, PBX1, TRIM8, IGFBP2, KRT7, STXBP2,
KIF14, FGA, SORBS2, ANXA1, SERPING1, TLE2, NFE2L2, CD74, ABCC5, SIRT3, OS9, MEST, FAM110B, CD37, TENT5A, HMG20B, GSPT1, RCOR1, TYMP, GOLM1, VAMP8, COL1A2, MT1HL1, RAB8A, PDZD2,
ABHD2, IFI44, RUNX3, C1QB, PBXIP1, PLEKHB2, PDK4, HERC5, ANXA6, DCLK1, FAM13A, PYCR1, MARCKS, MOK, CFH, MT2A, GPNMB, ARHGEF3, SELENBP1, HEBP2, ARNT2, MMD, HMGB3, ARMCX2, KLF9,
TPD52L2, HERC6, RAB21, ABCA1, USP13, TMEM268, ZNF331, ODC1, DLK1, LAPTM5, OAS3, NEDD9, DENND5A, CLDN5, COL4A2, LRP4, P4HB, EMP1, ACTC1, CP, LEPROTL1, GNE, CD36, APOC1, NAMPT,
SCARB1, TAX1BP3, ROBO1, AKT1, NUCB1, DUSP1, TUT7, PDIA3, F13A1, MEIS1, HMGCS1, DENND2D, ARHGAP6, TCL1A, ST6GAL1, ALDH1A1, GLRX5, CCL2, ALDH4A1, POR, STATH, ADGRF5, TUBB2A, SIX2, H1-0,
FOSB, CAMK1, COL6A3, SIGLEC1, NPM3, C1QA, TNFSF10, CDIPT, ACSL1, ALAS2, TRIM58, MMP1, TFAP2C, RHOB, CYP24A1, SEMA5A, LAMA2, VCL, SUCO, BCL7B, EYA2, TNNC2, COL9A2, GOLPH3

Link: https://ncbi.nlm.nih.gov/gene/4707
